Organism: Homo sapiens
Source: Harmonizome dataset DeepCoverMOA Drug Mechanisms of Action
Set type: drug perturbation
Association: gene-small molecule associations by differential expression of gene following small molecule perturbation
Measurement: protein expression by mass spectrometry

High expression (99):
DHRS3 KLK6 ELF3 HAS3 UBE2G2 SIPA1L2 LTBP3 VSIR DCLRE1B HOXA10 EPB41L1 ALKBH7 CYP24A1 NRIP1 RAB5IF SLC25A28 TP53 ABHD17C OASL IGFBP6 PLSCR1 NFU1 TESC EME1 FNTB
FANCB ABTB2 SYNE4 LAMA3 CCND3 CAMK4 MID1IP1 LYST PCDH1 GKAP1 PXDN SIRT3 FBXL15 GINS2 MED8 NDST1 CYBA TIAM1 CASP9 PPM1L SH3TC1 CTHRC1 MDP1 ZNF827 ZNF888
FAM177A1 GNPAT SMAD3 FBXO17 BAG4 FAN1 CRIP1 KLF10 SOX7 CLCN3 EYS HES1 FAM241B IGF1R ARL15 PPME1 DENND5B KPNA5 TMEM106C TMEM131L LRFN1 CDC42EP1 APOBEC3B SYNE3 RBX1
ROGDI FLYWCH1 SP100 CCSAP UNC5B AMMECR1L LRIG3 ZBED1 ELF4 PTP4A2 C12orf60 ITGB2 MRPS14 TLL2 AREL1 PLOD2 CELSR3 FBXL3 AKT1S1 CLTA H2AC21 BMP4 MIEN1 ID1

Low expression (99):
ALMS1, TCIRG1, MISO1, HOXB9, CRTC3, ZHX2, MTSS2, MCOLN1, RCAN1, XYLT2, N4BP3, VIM, SERPINE1, GOLGA4, MAP3K1, CYP1A1, TMC4, BRD8, PLSCR3, TGFB1, EDEM2, RGL3, GAS6, SPNS1, ATXN7L2,
NR4A2, AGPAT4, PDGFRL, RUSC2, ULK1, DAAM1, FCHO1, SLC12A4, TMEM200A, FAM241A, PACC1, BTBD3, WDR59, L1CAM, PSIP1, SIDT2, AMDHD1, COL13A1, OSMR, MCFD2, CDC42EP3, SIRT2, GLRX, CUL7, HDDC3,
CACNB3, SLC41A3, TMEM106B, MAN2B2, DTD2, TMEM120B, BDNF, PCBD2, GTF2A1, C1orf52, IQCJ-SCHIP1, CMC4, ZFP36L2, ZNF142, NAV3, PTBP1, ZNF618, TMEM101, OBSL1, AXIN2, NDEL1, LETMD1, ROBO3, ENGASE, HSP90AA4P,
SLC2A3, LEPROTL1, COQ10B, SRSF9, SPATA20, SNRPC, RAB40C, LAMB3, POFUT4, LMBRD1, NCOR1, PDZD11, SLC35C1, ENTR1, DKK1, GCNT1, ELAPOR2, HSPA1L, COMMD6, ABCC10, PKM, PRG4, PPP2R2D, UQCC6

Set: AGN 190299
Link: https://pubchem.ncbi.nlm.nih.gov/compound/147525
